Striatum Protein Module pM46 (Brown4) PMID26900923
Mus musculus, Enrichr library HDSigDB Mouse 2021

Study: PMID:26900923
Set type: gene signatures collected for Huntington's disease research
Resource: https://www.hdinhd.org/

Genes (171):
Plcl2 Atp6v1h Wdr26 Thrap3 Psme1 Cyp20a1 Vps16 Crppa Lrba Lrrc8d Gfpt1 Spock2 Uso1 Hars2 Nutf2 Ube2a Tomm22 Faah Ube2l3 Lnpep Zmym2 Cwc15 Mtdh Tnc Ulk2
Nup85 Tspan15 Ccnh Ubr1 Ankfy1 Nipbl Exoc1 Aif1l Eif5b Atl3 Mrpl21 Cnot7 Clybl Rc3h1 Map1b Set Apeh Map2 Ltn1 Zfyve9 Hbs1l Carns1 Ppig Gtf2b Nbas
Ttc3 Mecp2 Rragc Qpct Nudt14 Slc20a2 Naglu Mrpl50 Kti12 Reep2 Ranbp3 Plin4 Ptrh2 Gtf2h2 Agpat4 Gla Mapt Fyttd1 Cygb Tub Dgkg Phf3 Rpl3 Spcs3 Rap1b
Eif4h Gnao1 Pogz Kifbp Prrc2c Birc6 Rassf8 Abcf1 Trip12 Csde1 Arl2bp Dock11 Sec23a Serbp1 Nxf1 Atp6ap2 Acbd3 Cops6 Rab22a Nudcd1 Hmgn5 Capn2 Slc9a6 Zfand5 Kcna1
Tanc1 Mybbp1a Cetn3 Snx25 Fgf12 Ttc27 Acot1 Alad Sptlc1 Syn3 Sap130 Mtrex Atad1 Tceal5 Uevld Sf3a1 Ctsb Dynlt3 Faim2 Dennd10 Smdt1 Rpa3 Mid2 Tsfm Syn2
Maged1 Dnajc27 Akap12 Psmb7 Tm9sf3 Slc12a6 Chl1 Pex5l Lcp1 Rab10 Tcp11l1 Fbxw11 Ttc33 Prrc1 Dhx36 Wipf2 Galns Lbhd2 Zmat2 Bbs1 Nfs1 Rabepk Brox Mindy2 Ap1g1
Diras1 Rcn2 Plcg1 Smpdl3b Puf60 Srp68 Qdpr Btbd8 Chml Glrx3 Hdac6 Ahsa1 Wdr59 Tubg2 Rpl23a Rmdn3 Clptm1l Cmbl Elapor1 Araf S100b
